Increased sensitivity to drug in CCRF-CEM, Aspariginase 10.0 U/L
Homo sapiens, BioGRID ORCS

KO of hit genes results in increased sensitivity to asparaginase

Cells: CCRF-CEM (Lymphoma or Leukaemia Cell Line)
Setup: Drug Exposure, 15 Days, Aspariginase 10.0 U/L
Phenotype: response to chemicals
Library: GECKO v2 (CRISPRn, knockout, Cas9)
Format: Pool, negative selection
Genes scored: 21699
Analysis: MaGeCK
Hit criterion: Score.1 (MaGeCK Score) < 0.0007
Study: Hinze L (2019), PMID 30991026

Hits (127):
- MIR548AA2 (microRNA 548aa-2): MaGeCK Score 2.97e-08
- ASNS (asparagine synthetase (glutamine-hydrolyzing)): MaGeCK Score 1.56e-07
- MIR7846 (microRNA 7846): MaGeCK Score 4.87e-07
- MIR4707 (microRNA 4707): MaGeCK Score 9.38e-07
- MIR6786 (microRNA 6786): MaGeCK Score 1.92e-06
- MIR4673 (microRNA 4673): MaGeCK Score 2.81e-06
- MIR940 (microRNA 940): MaGeCK Score 3.29e-06
- MBP (myelin basic protein): MaGeCK Score 4.76e-06
- MIR4668 (microRNA 4668): MaGeCK Score 4.8e-06
- NKD2 (NKD inhibitor of Wnt signaling pathway 2): MaGeCK Score 6e-06
- MIR4785 (microRNA 4785): MaGeCK Score 9.75e-06
- MIR5681A (microRNA 5681a): MaGeCK Score 1.12e-05
- MIR129-1 (microRNA 129-1): MaGeCK Score 1.45e-05
- MIR4453 (microRNA 4453): MaGeCK Score 1.52e-05
- MIR620 (microRNA 620): MaGeCK Score 1.64e-05
- MIR1270 (microRNA 1270): MaGeCK Score 1.66e-05
- MIR4767 (microRNA 4767): MaGeCK Score 1.75e-05
- ARNT2 (aryl hydrocarbon receptor nuclear translocator 2): MaGeCK Score 2.12e-05
- LGR6 (leucine rich repeat containing G protein-coupled receptor 6): MaGeCK Score 2.19e-05
- MIR361 (microRNA 361): MaGeCK Score 2.27e-05
- MIR596 (microRNA 596): MaGeCK Score 2.47e-05
- MIR6779 (microRNA 6779): MaGeCK Score 2.72e-05
- MIR3160-1 (microRNA 3160-1): MaGeCK Score 3.13e-05
- MIR4746 (microRNA 4746): MaGeCK Score 3.49e-05
- MIR4488 (microRNA 4488): MaGeCK Score 3.54e-05
- MIR4659A (microRNA 4659a): MaGeCK Score 3.68e-05
- MIR8084 (microRNA 8084): MaGeCK Score 3.85e-05
- MIR765 (microRNA 765): MaGeCK Score 4.53e-05
- TTLL6 (tubulin tyrosine ligase like 6): MaGeCK Score 4.88e-05
- MIR4523 (microRNA 4523): MaGeCK Score 5.14e-05
- MIR3181 (microRNA 3181): MaGeCK Score 5.52e-05
- PDLIM5 (PDZ and LIM domain 5): MaGeCK Score 5.74e-05
- MIR3142 (microRNA 3142): MaGeCK Score 5.85e-05
- MIR4738 (microRNA 4738): MaGeCK Score 5.86e-05
- SOD2 (superoxide dismutase 2): MaGeCK Score 5.88e-05
- MIR4309 (microRNA 4309): MaGeCK Score 7.15e-05
- SIKE1 (suppressor of IKBKE 1): MaGeCK Score 7.21e-05
- PCDHGA1 (protocadherin gamma subfamily A, 1): MaGeCK Score 7.45e-05
- MIR6080 (microRNA 6080): MaGeCK Score 7.68e-05
- MIR3128 (microRNA 3128): MaGeCK Score 7.79e-05
- MIR4634 (microRNA 4634): MaGeCK Score 8.06e-05
- IGFN1 (immunoglobulin like and fibronectin type III domain containing 1): MaGeCK Score 8.32e-05
- MIR4471 (microRNA 4471): MaGeCK Score 8.91e-05
- TRAPPC2 (trafficking protein particle complex subunit 2): MaGeCK Score 9.53e-05
- MIR6720 (microRNA 6720): MaGeCK Score 0.000102
- MIR627 (microRNA 627): MaGeCK Score 0.000107
- GLRX3 (glutaredoxin 3): MaGeCK Score 0.00011
- ARHGAP10 (Rho GTPase activating protein 10): MaGeCK Score 0.000114
- BMP3 (bone morphogenetic protein 3): MaGeCK Score 0.000124
- MIR7110 (microRNA 7110): MaGeCK Score 0.000125
- MIR8056 (microRNA 8056): MaGeCK Score 0.000126
- ZNF524 (zinc finger protein 524): MaGeCK Score 0.000138
- MOG (myelin oligodendrocyte glycoprotein): MaGeCK Score 0.000139
- MNX1 (motor neuron and pancreas homeobox 1): MaGeCK Score 0.000142
- PDHX (pyruvate dehydrogenase complex component X): MaGeCK Score 0.000144
- MIR6817 (microRNA 6817): MaGeCK Score 0.000145
- MIR33B (microRNA 33b): MaGeCK Score 0.000148
- MIR219A1 (microRNA 219a-1): MaGeCK Score 0.000149
- MIR1284 (microRNA 1284): MaGeCK Score 0.000163
- DNAJC9 (DnaJ heat shock protein family (Hsp40) member C9): MaGeCK Score 0.000163
- MIR4466 (microRNA 4466): MaGeCK Score 0.00017
- MIR186 (microRNA 186): MaGeCK Score 0.00017
- NDUFC2 (NADH:ubiquinone oxidoreductase subunit C2): MaGeCK Score 0.000174
- MIR3910-1 (microRNA 3910-1): MaGeCK Score 0.000175
- MIR1915 (microRNA 1915): MaGeCK Score 0.000177
- MIR4444-1 (microRNA 4444-1): MaGeCK Score 0.000182
- MIR1247 (microRNA 1247): MaGeCK Score 0.000184
- MIR8057 (microRNA 8057): MaGeCK Score 0.000187
- MIR520F (microRNA 520f): MaGeCK Score 0.000202
- MIR548AI (microRNA 548ai): MaGeCK Score 0.000215
- KASH5 (KASH domain containing 5): MaGeCK Score 0.000216
- MIR1538 (microRNA 1538): MaGeCK Score 0.000224
- MIR3615 (microRNA 3615): MaGeCK Score 0.000224
- PRR23A (proline rich 23A): MaGeCK Score 0.00023
- COLEC11 (collectin subfamily member 11): MaGeCK Score 0.000231
- SMC1B (structural maintenance of chromosomes 1B): MaGeCK Score 0.000241
- MIR548S (microRNA 548s): MaGeCK Score 0.000244
- SPRYD3 (SPRY domain containing 3): MaGeCK Score 0.000257
- MIR1914 (microRNA 1914): MaGeCK Score 0.000259
- MIR1303 (microRNA 1303): MaGeCK Score 0.000274
- MIR6768 (microRNA 6768): MaGeCK Score 0.000276
- MIR6068 (microRNA 6068): MaGeCK Score 0.000301
- MIR6791 (microRNA 6791): MaGeCK Score 0.000318
- SPATA31A1 (SPATA31 subfamily A member 1): MaGeCK Score 0.000327
- MIR524 (microRNA 524): MaGeCK Score 0.000331
- FJX1 (four-jointed box kinase 1): MaGeCK Score 0.000335
- MIR4656 (microRNA 4656): MaGeCK Score 0.00035
- MIR4271 (microRNA 4271): MaGeCK Score 0.000355
- SCN5A (sodium voltage-gated channel alpha subunit 5): MaGeCK Score 0.000355
- PLEKHA7 (pleckstrin homology domain containing A7): MaGeCK Score 0.000358
- MAFK (MAF bZIP transcription factor K): MaGeCK Score 0.000361
- CTAGE9 (CTAGE family member 9): MaGeCK Score 0.000363
- DENND6B (DENN domain containing 6B): MaGeCK Score 0.000384
- MIR3648-1 (microRNA 3648-1): MaGeCK Score 0.000391
- SLC25A26 (solute carrier family 25 member 26): MaGeCK Score 0.000399
- DENND5A (DENN domain containing 5A): MaGeCK Score 0.00041
- RASL12 (RAS like family 12): MaGeCK Score 0.000424
- SUZ12 (SUZ12 polycomb repressive complex 2 subunit): MaGeCK Score 0.000433
- MIR296 (microRNA 296): MaGeCK Score 0.000437
- MRPL30 (mitochondrial ribosomal protein L30): MaGeCK Score 0.000451
- MSR1 (macrophage scavenger receptor 1): MaGeCK Score 0.000451
- COL13A1 (collagen type XIII alpha 1 chain): MaGeCK Score 0.000459
- MIR4766 (microRNA 4766): MaGeCK Score 0.00047
- RNF10 (ring finger protein 10): MaGeCK Score 0.000472
- MIR5189 (microRNA 5189): MaGeCK Score 0.00048
- CHLSN (cholesin): MaGeCK Score 0.000483
- MIR6789 (microRNA 6789): MaGeCK Score 0.000483
- CFC1 (cryptic, EGF-CFC family member 1): MaGeCK Score 0.000489
- MED23 (mediator complex subunit 23): MaGeCK Score 0.000499
- MIR4508 (microRNA 4508): MaGeCK Score 0.000504
- MIR3195 (microRNA 3195): MaGeCK Score 0.000508
- MIR572 (microRNA 572): MaGeCK Score 0.000543
- SLC1A1 (solute carrier family 1 member 1): MaGeCK Score 0.000554
- MIR548AL (microRNA 548al): MaGeCK Score 0.000564
- TSPY2 (testis specific protein Y-linked 2): MaGeCK Score 0.000588
- ZNF764 (zinc finger protein 764): MaGeCK Score 0.000597
- MIR6089 (microRNA 6089): MaGeCK Score 0.000611
- MIR2861 (microRNA 2861): MaGeCK Score 0.000612
- POLR2M (RNA polymerase II subunit M): MaGeCK Score 0.000621
- MIR5006 (microRNA 5006): MaGeCK Score 0.000626
- ZC3H4 (zinc finger CCCH-type containing 4): MaGeCK Score 0.000633
- DIO2 (iodothyronine deiodinase 2): MaGeCK Score 0.000639
- MIR4261 (microRNA 4261): MaGeCK Score 0.000646
- MIR647 (microRNA 647): MaGeCK Score 0.000651
- C2orf80 (chromosome 2 open reading frame 80): MaGeCK Score 0.00067
- MIR3960 (microRNA 3960): MaGeCK Score 0.000673
- B4GAT1 (beta-1,4-glucuronyltransferase 1): MaGeCK Score 0.000688
